Gene set: MGS874 Murine age3wk myoblast LunMyoD shRNA treated v WT GSE68842
Species: Mus musculus
Database: Enrichr library SysMyo Muscle Gene Sets
Study: GSE68842
Set type: genes differentially expressed in disease samples or models against controls
Resource: http://sys-myo.rhcloud.com/

Down-regulated or lower (177):
1810014B01Rik, 1810055G02Rik, 2310022B05Rik, 2310043L19Rik, 2810025M15Rik, Ablim1, Acadvl, Adam12, Adam17, Adamtsl2, Adgrg1, Afap1l1, Ahcyl2, Ahr, Aldh1a1, Alpk2, Ankrd2, Antxr2, Apol6, App, Art1, Atp2a2, BC051019, C1qtnf3, Casq2,
Cavin1, Cd99l2, Cdc42bpg, Cdkn2b, Cep83, Chodl, Chsy1, Ckm, Col5a2, Copg2, Cops2, Cox6a2, Creld2, Csdc2, Csrp3, Ctrb1, Ctsw, Dbndd1, Ddx39a, Eif4ebp2, Erbb3, Fam53c, Fam78a, Farp1, Fhod3,
Fibin, Fig4, Fndc5, Galnt10, Gde1, Gga2, Ginm1, Gng11, Hdac11, Hdac9, Herpud1, Hmg20a, Hsd17b7, Hsp90b1, Hspa5, Hspb7, Hycc1, Dap, Il15, Inafm2, Itga6, Itgb1bp2, Itgb5, Ivd, Krt33b,
L3mbtl2, Lad1, Lmod2, Lrrc8d, Macc1, Manf, Map1b, Mb, Mboat2, Mfap4, Mfge8, Mical2, Mid1ip1, Mob3a, Mrps28, Msl2, Muc15, Myo18a, Myom3, Nav1, Ncs1, Ndufb5, Niban2, Nkiras2, Nnmt,
Nptx1, Nrk, Nsdhl, Nuak1, Ogn, Olfm1, Opn3, Ormdl2, Otog, Pacsin3, Pccb, Pde2a, Pdia3, Pdia4, Pea15a, Phf10, Pip4k2b, Pknox2, Pkp1, Plekho1, Plod2, Plpp7, Polr2a, Prss23, Pvalb,
Tns1, Pyurf, Ranbp10, Rhoq, Rnf38, Ro60, Rpl14, Scrib, Sdf2l1, Sec14l1, Sel1l, Sel1l3, Serpinh1, Sgcg, Shisa2, Shisa4, Slc29a1, Slc6a6, Smim22, Smim5, Specc1l, Spta1, Ssr1, STRA13, Strn3,
Tacc2, Tagln, Tbx18, Tcap, Tex14, Tm7sf2, Tmed3, Tmem183a, Tmem184a, Tmem230, Tnfrsf13c, Tor3a, Trappc9, Trim63, Tspan13, Ttll5, Txlnb, Ube2j1, Ugp2, Ulk2, Usp25, Vkorc1l1, Yes1, Ykt6, Zfp362,
Zfp384, Zfp57
